Silenced gene: TRA2A
Species: Homo sapiens
Database: CM4AI KOLF21J CRISPRi Gene Perturbation Atlas, Harmonizome

Up-regulated genes (232):
A1CF, AADACL4, ABCA10, ABCB5, ABCC11, ACOT12, ADAM33, AGPAT4, AGTR1, AK8, AKAIN1, ALPG, ANKRD60, ANXA1, ANXA13, AOPEP, APOA5, AQP6, ARHGAP22, BARHL1, BHMT2, BMX, BTBD10, C10orf67, C17orf75,
C19orf38, C5AR2, C8G, C8orf74, CALD1, CDX4, CEP152, CERT1, CFAP74, CFHR3, CHIT1, CIMIP2B, CNR2, CNTN5, COXFA4L2, CRB1, CSPG4, CTCF, CXCL2, CYP26B1, CYP2A6, DAB1, DBX2, DEFB105A, DIO3,
DLK1, DMRT3, DNAAF6, DPPA3, DRP2, DYNAP, DYNLT4, EDN3, ELOA2, EPB42, EPHB3, ESAM, ETV4, FABP2, FAM237A, FAM43A, FANCF, FCER2, FNBP4, FOXJ1, FOXN3, FOXS1, FXN, GBP1, GCNT3,
GDNF, GNAT3, GOLGA6D, GPR21, GPR84, GPX6, GRAP, GRP, H2BC3, H2BW1, H3-7, H3C4, HCRTR1, HCRTR2, HGFAC, HIRIP3, HKDC1, HSPB9, IGFL3, IGSF9, IL12A, IL37, IRF4, IRX4, JAM2,
KCNA6, KIF4B, KL, KLF1, KRT17, LCNL1, LGALS4, LOC114841035, LORICRIN, LRRC8D, LY96, MAG, MAP3K7CL, MIA, MMAB, MRLN, MRPL55, MSLN, MUC13, MYADML2, MYH7, MYMK, MYOCOS, NACA2, NANOS3,
NEURL2, NEUROD2, NLRP14, NPIPB9, NRN1L, NSG1, NTM, NUPR1, NYAP2, OGG1, OR10A2, OR2AG1, OR2B6, OR51B5, OSR2, OSTC, OTOP2, OXCT2, PADI1, PALLD, PCDHA8, PCDHGA3, PCDHGB3, PGA5, PGM5,
PHOSPHO1, PIGC, PITX2, PLCH2, PLEKHG5, PLET1, PMIS2, PON1, POTEA, POTEI, POU3F2, PPDPFL, PPP3CA, PROP1, PRPH2, PRSS33, PTTG2, RAB36, RAB41, RAB7B, RAPGEF4, RGS7, RIIAD1, RSPH10B, RSPH10B2,
SAT1, SBK3, SCML2, SCRT1, SELL, SEPHS2, SERPINB2, SH3PXD2B, SHKBP1, SIGLEC7, SIX3, SLC13A3, SLC22A5, SLC39A8, SLC5A1, SLC6A17, SMARCE1, SMIM17, SMIM18, SMIM5, SPARC, SPATA18, SPATA22, SPDYE15, SPDYE9,
SPINK14, SPON2, STMN4, TBC1D21, TDRD10, TIMM17A, TMCO2, TMEM139, TMEM151A, TMEM176A, TMEM217, TMEM44, TPSB2, TRH, TRIM55, UBA7, UBQLN3, UBR5, UGT2A1, UNCX, USP34, USP54, VAV1, VOPP1, VPS33B,
WNT8B, ZBTB44, ZC3H12C, ZFPM1, ZNF534, ZNF541, ZSCAN4
